TYK2_knockdown_176_GSE44652
Homo sapiens, Enrichr library Kinase Perturbations from GEO

Study: GSE44652
Set type: genes differentially expressed after knockdown, knockout, mutation or overexpression of the named gene
Resource: http://www.ncbi.nlm.nih.gov/geo/

Up-regulated or higher (300):
ABHD15, ABHD17A, ACBD5, ADD3, ADGRE5, AGAP1, ALKBH3, ANAPC16, ANKRD17, ANP32B, ARF4, ARFGAP1, ARHGAP19, ARRDC2, ASCC1, ATG101, ATG14, ATP5ME, ATP5PF, ATP6V0C, ATP6V0D1, ATP6V1F, ATXN7L3, BATF, BBS2,
BCAS2, BIRC5, BOLA3, BPGM, BRD2, BSCL2, BST2, BTN2A1, C18orf32, C5orf34, C8orf82, CABIN1, CARD8, CBX7, CC2D1B, CD63, CEBPA, CENPE, CENPW, CERK, CHN1, CIAO2A, CIAO2B, CNPY3, COP1,
COX5B, COXFA4, CPPED1, CRNDE, CSNK1D, CTR9, CUTA, CYB5A, CYSTM1, DAD1, DBP, DCAF11, DDOST, DERL2, DISP2, DNAJC1, DNASE2, DORIP1, DYNLL1, ECHS1, ELOVL4, EMC4, ERH, EXOC1, EXOC3,
EXOSC7, FAM169A, FAM89B, FAN1, FANCA, FBXO15, FBXO7, FDX1, FIBP, FIG4, FMR1, FTH1P5, GATB, GEN1, GFPT1, GGPS1, GIGYF2, GLB1, GOLGA1, GOLGA8A, GOLGA8B, GOLGB1, GON4L, GPR153, GPSM2,
GSTO1, GTF3C6, HARS1, HCFC1R1, HDGF, HEXIM2, HIGD1A, HOXC10, IFFO2, IFITM1, IGFLR1, IKBKG, IMMP1L, INSR, IRF9, IRS2, ITGAE, JPT2, KATNA1, KDM1A, KDM4A, KGD4, KIF11, KMT2E, KNTC1,
KRT10, LHX4-AS1, LIN7B, LMNB2, LOC100289098, LOC283683, LOC389765, LOC728613, LRRC37A2, LSM1, MADD, MAN2A2, MARCHF5, MATCAP1, METTL14, MFSD8, MIEN1, MKI67, MOB2, MON1B, MORF4L1, MR1, MRPL22, MRPS6, MX2,
NACA4P, NAGK, NCAPD2, NDEL1, NDN, NEIL2, NFATC2IP, NICOL1, NKTR, NPC2, NPIPA1, NRBP1, NSUN6, NT5C3B, NUBP1, NUDT16L1, OAZ1, OAZ2, ORAI1, ORC6, OST4, PABPN1, PARK7, PCSK4, PCTP,
PDE6D, PDIA3, PDP1, PET100, PEX11B, PEX7, PGBD1, PGM2L1, PIAS4, PIGU, PISD, PKD1P1, PKIG, PLPP5, PPM1B, PPP1R7, PPWD1, PRC1, PRDM2, PROSER1, PRR11, PSMB4, PSMC5, PSME2, PTGES3,
QPRT, R3HCC1, RAB11FIP3, RAB4A, RABEP1, RAC2, RAD51C, RAD9A, RAP2C, RCN2, RING1, RNASEK, RNF7, RPL8, RPS26, RPS4X, RPS6KA1, RRM2B, RRN3, RSF1, RWDD2B, SCAMP2, SCRN1, SDHAF2, SDHC,
SELENOH, SELENOS, SEM1, SERTAD1, SESN1, SETD9, SFI1, SH2B1, SIN3B, SLC23A1, SLC25A12, SLC25A14, SLC30A9, SLC35B3, SLC35E1, SLC35E2A, SLC52A2, SMARCA2, SNRNP25, SNX16, SNX3, SNX30, SSBP1, STARD7, STK36,
STMP1, STX12, SUMO1, SUN2, SWI5, TARS3, TBC1D20, TBPL1, TFPT, TJAP1, TM9SF1, TMEM160, TMEM9, TP53TG1, TRAM2-AS1, TRIM38, TRMT112, TTPAL, TYW5, UBE2C, UBL5, UFC1, UFD1, UPF3A, UQCRB,
USF2, VIPAS39, VMA22, VPS11, VPS33B, WAC, WASF1, WASHC3, WBP4, WHR1, WRAP73, XPR1, YWHAB, ZBED5-AS1, ZC3HAV1, ZCCHC7, ZFAND2A, ZFP62, ZFTRAF1, ZMYM5, ZNF12, ZNF473, ZNF75D, ZNF767P, ZNHIT1

Down-regulated or lower (300):
ABCE1, ABCF2, ACLY, ADAMTS1, ADGRB2, ADPRS, ADSL, AGPS, ALDOA, ANAPC10, ANP32A, ARF6, ARHGDIA, ARMC10, ARMC6, ASCC3, ASIC1, AUP1, BCAT1, BLTP2, BLZF1, BRD9, BRI3BP, BTN3A1, C1orf52,
C1QBP, C6orf89, CALR, CAP1, CAPG, CARINH, CCT3, CCT6A, CD3D, CD48, CDCA7L, CDK5RAP3, CDR2, CENPU, CHRNA9, CHST12, CLCN5, CLEC2B, CLNS1A, CMAHP, COPS5, COPZ1, CPSF2, CTCF, CTPS1,
CUTC, CYB5D1, CZIB, DDIAS, DDX18, DDX21, DDX39A, DDX41, DDX55, DESI2, DGAT1, DGKA, DIDO1, DNAJC19, DPM2, DRG1, DTX2P1-UPK3BP1-PMS2P11, EBPL, EEF2K, EID2, EIF2S1, EIF3D, EIF5B, ELMO1, EMG1,
ENDOD1, ENO1, ESYT2, ETAA1, EXT2, FAF2, FARSB, FASTKD3, FDFT1, FDPS, FKBP1A, FLII, FMNL1, FTSJ3, G6PD, GBE1, GCFC2, GEMIN6, GIMAP6, GLB1L2, GLRX, GLUL, GMFB, GNE, GORASP2,
GPI, GPN1, GRAMD1A, GRPEL1, GTF2H4, GTF3C5, HAUS6, HCK, HMBS, HMGCR, HNRNPLL, HSP90AB1, HSPA8, HTATSF1, IGFBP2, IKZF1, IL32, ILK, INTS11, IPO4, IPO7, IQGAP1, ISG15, KIAA2013, KLHL21,
KPNA6, KPNB1, KRI1, KRR1, LARP1, LBR, LINC01260, LMOD3, LOC100289230, LOC100507600, LOC102606465, LRRC34, LRRC8A, MARS2, MCM3, MCM4, MCM7, MED21, MIMS1, MIS18A, MIX23, MRPL3, MRPL32, MRPS27, MRPS30,
MSI2, MTERF3, MTHFD1, MTIF2, MVD, NAA10, NAE1, NAP1L1, NCKAP1L, NDC1, NDUFAF4, NELFA, NFE2L3, NKRF, NLN, NOL11, NOP56, NOP58, NPM1, NSDHL, NSL1, NSUN2, NUDCD1, NUP37, NUP85,
OXSM, P2RX5, P2RY8, PAG1, PAICS, PARP12, PCOLCE2, PDCD2L, PDLIM1, PEX12, PFN1, PGK1, PHF3, PKM, PLAC8, PLEKHO1, PNN, PNO1, POLR1D, POLR1G, PPAN, PPIL1, PPP2CA, PPP2R3C, PPP2R5E,
PRPF19, PRPS2, PRR13, PSMC4, PTCD3, PTRH2, PUF60, PUS1, PUS3, QRSL1, RAB33A, RBMS1, RER1, REXO4, RFK, RIOK1, RMND1, RNF169, RPF2, RPIA, RPL14, RPP25L, RPS16, RSRC2, RTN3,
RUVBL1, SAAL1, SACK1F, SCAMP1, SCARNA15, SEC62, SEH1L, SERBP1, SF3A1, SF3A3, SHMT2, SIVA1, SIX6, SLC25A19, SLC35F2, SMNDC1, SNAPC1, SNAPC3, SNORA21, SORL1, SPTY2D1, SQLE, SRSF2, SSRP1, STAT5A,
SUGT1, SVIP, SYK, TACC1, TAF9, TAOK3, TDP2, TFRC, TGS1, THOC2, TIMM50, TKT, TLE3, TMCO6, TMEM161A, TMEM41A, TMEM97, TNFRSF8, TOR1AIP1, TRA2B, TRIAP1, TRIM27, TRIM32, TRIT1, TRMT10C,
TRMT61B, TSEN54, TSR1, TUFM, TWNK, UBE2G1, URB2, UTP3, VCF2, WARS1, WASF2, WBP11, WDR3, WDR36, WDR74, WDR77, WNT16, XAF1, XPNPEP2, XRCC5, ZAP70, ZMPSTE24, ZNF146, ZNF385A, ZNRD2
